Fingolimod (hydrochloride)_RKO
Homo sapiens, Harmonizome dataset Tahoe Therapeutics Tahoe 100M Perturbation Atlas

Fingolimod (hydrochloride) perturbation in RKO cell line (Tahoe Therapeutics)

Set type: drug perturbation
Association: gene-drug perturbation associations by differential expression of gene following drug perturbation
Measurement: gene expression by RNA-seq

Increased expression (100):
ITGB1, UBR5, ELL2, IGF2BP2, DLC1, HSPA5, JMJD1C, PPP2R2A, PTK2, NPM1, RPS2, ZEB1, LAMB3, PSME4, RBM39, TRIO, NUP58, KDM3A, KMT2E, ZFAND3, MCTP1, OGA, RLF, PARD3, ZNF292,
WAC, NAMPT, IARS1, RAD21, MAP4K5, TAF1D, KMT2C, ABL2, TPD52, ERO1A, RASA2, USP3, OSBPL8, PRRC2C, RBPJ, NIPBL, USP9X, CHD1, DSCAM, ATP13A3, GOLGA4, RUNX1, SET, SRPK2, HIVEP2,
BIRC6, ETS1, WDR43, HNRNPU, NCKAP1, TEX10, KDM6A, MTDH, SBF2, PUM2, KAT6A, DYRK1A, UBA6, SPRED2, RSRC2, BBX, SPTAN1, MAPK8, CANX, CORO1C, SPAG9, USP34, BHLHE40, SMURF2, SCAF11,
FMNL2, HSP90B1, BTAF1, STC1, TBL1XR1, MKLN1, RBM33, FBXO11, NAP1L1, PAPOLA, TSC22D2, NFAT5, MARCHF6, RNF19A, MATR3, CNOT4, YEATS2, CREB5, FOXJ3, HSP90AB1, CDK17, ANO6, GARS1, RB1CC1, MYH9

Decreased expression (100):
- MT2A (metallothionein 2A)
- GAPDH (glyceraldehyde-3-phosphate dehydrogenase)
- RPL35A (ribosomal protein L35a)
- TMSB10 (thymosin beta 10)
- RPS8 (ribosomal protein S8)
- FTL (ferritin light chain)
- RPL31 (ribosomal protein L31)
- RPS6 (ribosomal protein S6)
- RPL37A (ribosomal protein L37a)
- RPS13 (ribosomal protein S13)
- SEMA3A (semaphorin 3A)
- RPS19 (ribosomal protein S19)
- RPLP1 (ribosomal protein lateral stalk subunit P1)
- RPLP2 (ribosomal protein lateral stalk subunit P2)
- RPL9 (ribosomal protein L9)
- EGR1 (early growth response 1)
- RPS23 (ribosomal protein S23)
- RPL11 (ribosomal protein L11)
- RPS29 (ribosomal protein S29)
- RPL23 (ribosomal protein L23)
- RPS20 (ribosomal protein S20)
- RPL12 (ribosomal protein L12)
- HSP90AA1 (heat shock protein 90 alpha family class A member 1)
- TPT1 (tumor protein, translationally-controlled 1)
- RPL8 (ribosomal protein L8)
- PFN1 (profilin 1)
- RPS17 (ribosomal protein S17)
- POTEF (POTE ankyrin domain family member F)
- RPL7A (ribosomal protein L7a)
- RPS15 (ribosomal protein S15)
- RPL30 (ribosomal protein L30)
- TIMP1 (TIMP metallopeptidase inhibitor 1)
- ZNF438 (zinc finger protein 438)
- RPL34 (ribosomal protein L34)
- EEF1D (eukaryotic translation elongation factor 1 delta)
- RPL19 (ribosomal protein L19)
- RPS12 (ribosomal protein S12)
- RPL5 (ribosomal protein L5)
- HMGA1 (high mobility group AT-hook 1)
- RPS10 (ribosomal protein S10)
- SERPINE1 (serpin family E member 1)
- RPS14 (ribosomal protein S14)
- UQCRB (ubiquinol-cytochrome c reductase binding protein)
- VIM (vimentin)
- RPL28 (ribosomal protein L28)
- RPLP0 (ribosomal protein lateral stalk subunit P0)
- RPS25 (ribosomal protein S25)
- EIF1 (eukaryotic translation initiation factor 1)
- IFI6 (interferon alpha inducible protein 6)
- EEF2 (eukaryotic translation elongation factor 2)
- GLRX (glutaredoxin)
- RPS24 (ribosomal protein S24)
- HMGA2 (high mobility group AT-hook 2)
- HLA-A (major histocompatibility complex, class I, A)
- RPS27 (ribosomal protein S27)
- TUBB4B (tubulin beta 4B class IVb)
- RPL27 (ribosomal protein L27)
- ATP5F1B (ATP synthase F1 subunit beta)
- RPL35 (ribosomal protein L35)
- RPS11 (ribosomal protein S11)
- P4HB (prolyl 4-hydroxylase subunit beta)
- CALM1 (calmodulin 1)
- RPS4X (ribosomal protein S4 X-linked)
- ENO1 (enolase 1)
- RPS21 (ribosomal protein S21)
- RPL10A (ribosomal protein L10a)
- PHLDA1 (pleckstrin homology like domain family A member 1)
- EEF1B2 (eukaryotic translation elongation factor 1 beta 2)
- YWHAB (tyrosine 3-monooxygenase/tryptophan 5-monooxygenase activation protein beta)
- NABP1 (nucleic acid binding protein 1)
- RPL37 (ribosomal protein L37)
- IFITM2 (interferon induced transmembrane protein 2)
- EEF1G (eukaryotic translation elongation factor 1 gamma)
- RAD51B (RAD51 paralog B)
- RPL36A (ribosomal protein L36a)
- ISG15 (ISG15 ubiquitin like modifier)
- ADAMTS6 (ADAM metallopeptidase with thrombospondin type 1 motif 6)
- RACK1 (receptor for activated C kinase 1)
- RPS27A (ribosomal protein S27a)
- RPS3 (ribosomal protein S3)
- RPS16 (ribosomal protein S16)
- RPS26 (ribosomal protein S26)
- UBA52 (ubiquitin A-52 residue ribosomal protein fusion product 1)
- LDHB (lactate dehydrogenase B)
- KPNB1 (karyopherin subunit beta 1)
- RPL36AL (ribosomal protein L36a like)
- HMGB1 (high mobility group box 1)
- HELZ2 (helicase with zinc finger 2)
- TM4SF1 (transmembrane 4 L six family member 1)
- VDAC1 (voltage dependent anion channel 1)
- GPC6 (glypican 6)
- HLA-B (major histocompatibility complex, class I, B)
- COX4I1 (cytochrome c oxidase subunit 4I1)
- S100A2 (S100 calcium binding protein A2)
- G0S2 (G0/G1 switch 2)
- ENO2 (enolase 2)
- BPTF (bromodomain PHD finger transcription factor)
- PRDX1 (peroxiredoxin 1)
- SHC1 (SHC adaptor protein 1)
- PKM (pyruvate kinase M1/2)
